# A549 MARAVIROC 10UM 24H

Organism: Homo sapiens
Source: Enrichr library Sciplex Drug Perturbation Signatures 2025
Set type: genes differentially expressed after treatment with a drug or compound
Resource: https://jaspar.elixir.no/

Up-regulated or higher (499):
AATF, ABCC1, ABL1, ABTB3, ACAA1, ACACA, ACSL3, ACTG1, ACTN4, ADAM17, AFG2A, AGFG1, AHNAK2, AKAP12, ALDH1A1, ALDH3A1, ALDH3A2, ALPK1, AMIGO2, ANAPC5, AOPEP, AQR, ARFGEF1, ARID1B, ARL6IP1,
ARL8B, ASCC3, ATAD2, ATAD5, ATG10, ATP11C, ATP1B3, ATP2B4, ATP5MC2, ATP6V0A1, ATP8B1, ATRN, ATXN7, BARD1, BCAR3, BCL2L12, BHLHE40, BRCA1, BRCC3, BTBD10, BUB1B, BUB3, C1GALT1, CAMK1D, CAMK2D,
CAMSAP1, CAMSAP2, CAP1, CAPZB, CARMIL1, CASK, CAVIN1, CBFA2T2, CCDC137, CCND1, CCND3, CCT3, CDC5L, CDK6, CDKAL1, CDT1, CELF1, CELSR1, CENPB, CENPE, CENPF, CENPK, CENPP, CEP128, CEP152,
CEP83, CHCHD3, CHFR, CIZ1, CKAP5, CLIC4, CLSPN, CMIP, CMSS1, COBL, COP1, CORO2A, COX8A, CPLANE1, CPPED1, CRYBG3, CSNK1G2, CSNK2A2, CTPS1, DCLK2, DDX6, DEGS1, DENND5B, DENR, DGKD,
DGKG, DGKH, DHCR7, DLG1, DNA2, DNAH7, DNAJC1, DNAJC3, DOCK1, DSPP, DTNB, DYNLL1, E2F3, ECT2, EEA1, EEF1D, EIF2AK2, EIF3I, EIF4A1, ELMOD3, ELOVL6, ENO1, ENOSF1, ENOX2, EP400,
EPS15, ERH, EVI5, EXOC4, FADS2, FAM168B, FANCI, FASTKD1, FAT1, FBH1, FBXO11, FBXO17, FGD4, FLNA, FLNB, FOXK1, FRMD5, FTH1, FTL, FUBP1, GABRB3, GAPDH, GATAD2B, GCC2, GCLM,
GGCX, GJD3, GLI2, GLIS3, GNAQ, GNG12, GNPDA1, GPR39, GPX2, GRB2, H1-0, HAVCR1, HECTD4, HELLS, HMBS, HNRNPA3, HNRNPC, HNRNPLL, HNRNPR, HNRNPUL1, HSP90AA1, HSP90AB1, HSPA4, HSPD1, HSPG2,
IBTK, IER5L, IGFBP4, IGSF11, ILF3, INHBB, IQGAP2, ITFG1, ITGAV, ITGB3BP, ITM2B, ITPK1, JPT1, KAT6A, KDELR1, KHDRBS1, KIAA1549, KIF21A, KIF5B, KMT2C, KPNA6, KPNB1, KRT18, KRT8, KRT81,
KTN1, LARP1, LATS2, LBR, LDHA, LIMK1, LNPEP, LOC112694756, LRCH1, LRIF1, LRIG1, LRP6, LRP8, LRPPRC, LRRC23, MACF1, MACROH2A1, MAGI3, MAGT1, MAML3, MAP1B, MAP3K20, MAP4, MAP7, MAPKAP1,
MARCKS, MAST2, MAST4, MAVS, MCM6, MCMBP, MEAK7, MED13L, MED14, MEGF8, MEIS2, MFSD12, MGAT5, MGST1, MICU1, MKI67, MMS22L, MPRIP, MRPS27, MRRF, MSRB3, MTDH, MTPN, MUSK, MYO9B,
MYPOP, MZT2A, N4BP2L2, NAA25, NDUFB9, NDUFS1, NEBL, NFIA, NFIB, NHS, NKTR, NOL10, NOP10, NPC1, NPEPPS, NR2F6, NR5A2, NSMCE2, NT5C2, NUCKS1, NUMA1, NUP160, NUP62, ORAI2, OSBPL10,
OSBPL9, PABPC1, PACS1, PARN, PARP1, PCSK6, PCYOX1, PDE10A, PDE4B, PDE7B, PDIA6, PDSS1, PELI1, PEMT, PEX26, PFDN1, PHGDH, PHIP, PIGN, PIGU, PILRB, PIP5K1A, PKM, PLCD3, PLEKHA6,
PLEKHB2, PNRC1, POF1B, POLA1, POLA2, POLE, POLG2, POLR1A, PPIG, PPP2R2C, PPP2R5C, PPP2R5E, PPP4R2, PRAG1, PRDX1, PRIM1, PRKAR2A, PRKDC, PRMT1, PROCR, PRR11, PRRC2C, PSMA4, PSMB2, PSMD1,
PSMD12, PSMD5, PTGES3, PTMA, PTPRA, RAB10, RAB11FIP1, RABEP1, RABGAP1L, RABL6, RACK1, RAP1GDS1, RB1CC1, RBBP6, RBFOX2, RBL1, RBM15, RBMS2, RBMX, RCCD1, RCOR1, REV1, RHOT1, RNF141, RNFT2,
ROCK2, RPL10A, RPL13A, RPL15, RPL18A, RPL19, RPL23A, RPL26, RPL29, RPL3, RPL31, RPL32, RPL38, RPL39, RPL5, RPL9, RPLP0, RPS14, RPS17, RPS2, RPS5, RPS6, RRBP1, RTTN, RUVBL1,
S100A4, SBF2, SBNO1, SCMH1, SDHA, SEC31A, SECISBP2, SEMA3C, SERBP1, SETD2, SF3B1, SF3B3, SFPQ, SFT2D2, SH3D19, SH3KBP1, SHQ1, SIPA1L3, SLC25A15, SLC2A3, SLC35F5, SLC38A1, SLC3A2, SLC41A2, SMAD3,
SMC4, SMIM14, SMIM44, SMU1, SMYD3, SNRPA1, SNRPB, SNRPD2, SNTB2, SNX8, SPIDR, SPIRE1, SPTAN1, SPTBN1, SRRM1, SRRM2, SSH2, ST3GAL1, STAM2, STIP1, SUB1, SUCLG2, TACC2, TAPBP, TBC1D5,
TBC1D9, TBL1XR1, TCF12, TCF7L2, TEAD1, TECPR1, TFB1M, TFDP2, TFRC, TIMMDC1, TKT, TLN2, TMBIM1, TMBIM6, TMED3, TMEM135, TNFRSF10A, TOM1L1, TPI1, TPM3, TPR, TRAM1, TRIM16, TRIP12, TSC22D1,
TUBA1C, TUBB, TXN2, TXNRD1, UBA52, UBASH3B, UBB, UBL4A, UBR3, UBR4, UBR5, UBTF, UGGT2, UIMC1, ULK4, UNKL, USP15, VCF1, VGLL4, VIM, VPS51, VPS53, VPS72, WDR33, WDR43,
WDR59, WNK1, WWC1, WWTR1, XPO6, XPO7, XPR1, YARS1, YLPM1, YWHAB, ZBTB41, ZC3H4, ZDHHC20, ZDHHC5, ZFAND3, ZFAND6, ZFHX3, ZNF217, ZNF367, ZNF43, ZNF562, ZNHIT1, ZNRF3, ZRANB3

Down-regulated or lower (500):
NCOA3 RC3H2 THSD4 PARD3B ATP9A CNKSR3 MCU CDC42SE2 RPL28 KIAA1217 ZNF33A PDE7A MAX PLCB4 UBE2K LPGAT1 EZR KDM2A RAI1 RAB7A BRWD1 RNF149 NR6A1 KSR1 TP63
RNF115 SLC23A1 REXO2 RNF217 COL4A3 SFXN5 NCOR2 ELMO1 LIPH PIK3C2A SP3 KLHL8 WAC RAVER2 FGA PLA2G4A SHANK2 PPP4R3B NFAT5 CHGB SSR4 NIPBL LAMB1 WDPCP PLIN4
TM4SF4 AFDN LRP10 PERP CACNA1D TP53 BIRC6 ANKH HIP1 CCNY ARSL ZNF652 AGR2 PKN1 SINHCAF ARHGAP12 FZR1 ASCC1 PDK4 PLEKHH2 CNOT1 DKK1 COPS3 HIBADH PTGS2
NUP54 R3HDM1 LGR4 FAM222B YWHAZ GINM1 ARL6IP6 DNMT3A EGLN1 SIN3A SLC22A3 TLE5 SLC35F3 GOLGB1 CEP170 PRKCSH RPL12 CNNM1 SMURF2 ASXL2 GULP1 PTPRK PTAR1 ANKRD17 DNAJC10
RNF213 GOSR1 CDK13 UACA EIF2A KIF2A CCT4 GRK3 DHDDS RAB27B NSD3 WDR12 WDR73 SCN9A SESTD1 CAPNS1 USP53 PM20D1 PLEKHM1 NR2C2 DOCK5 TOM1L2 GBE1 FAM107B KANSL1
BTBD7 PLEKHA1 SMC5 BICD1 SLC20A2 THSD7A TBK1 BCL2L1 HERC2 SLC11A2 FSTL4 RAB1A STAT3 AKT3 SEZ6L2 AGAP1 SQSTM1 PCDHB16 AVPI1 SIPA1L1 OPHN1 BAZ1B RIOK3 SREBF1 GSK3B
FHIT ARPC2 DEAF1 SMOC1 PLEC GAREM1 ROBO1 SCFD1 AUTS2 RPS20 RHOF SAE1 SLC30A5 EPC1 RIC1 RASSF9 VPS8 CDR2 RASA2 TOGARAM1 ADNP RNF19A LATS1 RNF145 RB1
ZNF280D CD46 DLGAP3 TTLL10 SRGAP1 SERINC5 ANK3 BCAS3 MTCL2 IGBP1 HERC1 TRPC4AP ERRFI1 THADA SEPTIN9 TFPI ERI3 NEDD4 MORF4L2 PHB2 PDZD8 UTP6 TRA2A UBE2R2 AP2B1
ARFGEF3 KNL1 ZDHHC21 IGF2BP3 CEP350 NCOA2 PCBD2 UGDH AXL REPS1 RBM47 ARF4 CEACAM6 TUBGCP5 CCSER2 TBC1D8 SYT17 CTSD HECTD1 CAMKMT FLVCR1 NBAS CDC27 EIF2AK3 CP
HOMER2 TTC6 NSMAF NUP58 FUT8 ALCAM WWOX GOLM1 CATSPERB DAPK1 ANKFY1 CLIP2 ACBD6 HM13 CNNM2 AFAP1 ESYT2 EPS8 ATP2B1 DENND4C PLCB1 EFNA5 PDE8A ARID4B SRPK2
ATE1 HNF1A MSH3 KPNA3 ARL15 HECW1 UQCR11 ZBTB7A TTC28 AQP3 CLSTN1 PITPNB FOXP1 PLCH1 EPAS1 MYSM1 RHPN2 DIS3L2 FARP1 FAF2 ELF3 SH3PXD2A DAG1 CUX1 NINL
RBM6 MARK3 ZNF146 ABCC3 SMAD5 GPCPD1 ECE1 CSNK1A1 ZKSCAN1 BMPR1B PATJ UBE2E3 CDK5RAP2 NBEA TRERF1 AKAP13 ZBTB20 SH3RF1 CLU MECP2 FILIP1 SMAD2 PAFAH1B1 ATXN2 INSR
CPNE4 MUC5AC LPP LGALS3BP VEZT PSEN1 NCKAP1 WRN MYO1E TMEM245 UBE2H SCN8A EFL1 AKR1B10 PDXK ABCC4 EXT1 SAFB SPAG9 VPS13B XPNPEP3 MTERF1 EML4 CYP24A1 TPM4
FAM114A1 CNKSR2 FTO PRKCA LIMCH1 GOLGA4 VPS4B SLC16A4 FRMD3 BABAM2 MARCHF6 VPS35L STRN3 TYW1 FBXL5 PALLD ARHGEF28 DENND1A BAIAP2L1 PTGR1 UBP1 GSTCD STT3B RUNX1 RUFY1
GPRC5A PAIP2 PLS1 KMT5B ARIH1 TNPO1 SREBF2 CSTPP1 MICAL3 GCNT3 ERC2 ITGB5 LTAP1 SPAG1 USP25 CMTM6 FOSL1 HLTF HP1BP3 ABHD17B HSPA9 CACNA2D1 CYFIP1 FCGBP PIP4K2A
TNFSF15 APP BNIP3L TMEM117 PMM2 PCDH9 TRAF3 KDM5B CNTNAP3B FEZ2 KLF13 AKR1C1 PRKCI MLPH NRP1 CFH PITPNM2 EPB41L5 ZNF609 AKAP8L ARGLU1 ZZZ3 LRBA UBAP2 INTS2
ARHGAP26 ABCC2 PRPF3 MTUS1 PTPN12 DIAPH2 JUP METTL16 SCCPDH BAZ2B MED13 GIT2 ASL GRAMD1A ADPGK SETBP1 YWHAQ PLAUR RPH3AL CSPP1 NAA35 LMNA RPS11 GEN1 RBM20
CA12 GNB5 PHKB TNFAIP8 RAPH1 TIMP1 SPNS1 ADCY9 KIAA0753 MUC5B NCOA1 TANC1 KDM3B RAI14 B4GALT4 LRP5 POM121 BSG RALGAPA1 TAF1B CCDC57 NOSTRIN FSCN1 RBM39 MINDY2
FAM135A ARHGAP5 RNASE12 CHD1L PTK2 SPACA6 NR3C1 FKRP AKAP10 SLC25A2 PLEKHA5 MIPOL1 NAMPT CNTN1 THRAP3 MYH9 STK24 RPS24 DNAAF9 DST CARD8 GATAD1 CHD3 NTN4 SLC38A10
TAOK3 DOCK10 NRG1 MYO6 ETNK1 MED29 KIF13B PPP2R3C PRPF8 ZSWIM5 GGNBP2 TSG101 GPATCH8 PSD3 MBD5 SKIL TMEM87A USP36 SETD5 CCDC92 RTN4 LTBR ALDH2 IRS2 IWS1
